CPC006 A549 6H-sb 225002-11.1
Homo sapiens, Enrichr library LINCS L1000 Chem Pert

Set type: genes differentially expressed after treatment with a drug or compound
Resource: https://clue.io/

Up-regulated or higher (43):
- CDH3 (cadherin 3)
- SHTN1 (shootin 1)
- XBP1 (X-box binding protein 1)
- ARHGAP25 (Rho GTPase activating protein 25)
- LSM14A (LSM14A mRNA processing body assembly factor)
- FAM149B1 (family with sequence similarity 149 member B1)
- EZH2 (enhancer of zeste 2 polycomb repressive complex 2 subunit)
- ANP32A (acidic nuclear phosphoprotein 32 family member A)
- CFAP68 (cilia and flagella associated protein 68)
- NRF1 (nuclear respiratory factor 1)
- SH3BP5 (SH3 domain binding protein 5)
- PPARG (peroxisome proliferator activated receptor gamma)
- HLTF (helicase like transcription factor)
- ATRAID (all-trans retinoic acid induced differentiation factor)
- PHKB (phosphorylase kinase regulatory subunit beta)
- CERS4 (ceramide synthase 4)
- SLC5A6 (solute carrier family 5 member 6)
- ATP2B1 (ATPase plasma membrane Ca2+ transporting 1)
- SYK (spleen associated tyrosine kinase)
- HLF (HLF transcription factor, PAR bZIP family member)
- HOMER2 (homer scaffold protein 2)
- ATXN10 (ataxin 10)
- BMP3 (bone morphogenetic protein 3)
- NPHP4 (nephrocystin 4)
- MARS1 (methionyl-tRNA synthetase 1)
- HEMK1 (HemK methyltransferase 1, mitochondrial release factors N(5)-glutamine)
- CHRNA9 (cholinergic receptor nicotinic alpha 9 subunit)
- GOSR1 (golgi SNAP receptor complex member 1)
- RAP1GAP (RAP1 GTPase activating protein)
- NPRL3 (NPR3 like, GATOR1 complex subunit)
- ARHGAP28 (Rho GTPase activating protein 28)
- ATXN2L (ataxin 2 like)
- ASRGL1 (asparaginase and isoaspartyl peptidase 1)
- AURKA (aurora kinase A)
- TBC1D1 (TBC1 domain family member 1)
- ADCY2 (adenylate cyclase 2)
- AP2S1 (adaptor related protein complex 2 subunit sigma 1)
- DENR (density regulated re-initiation and release factor)
- GPD2 (glycerol-3-phosphate dehydrogenase 2)
- WSB1 (WD repeat and SOCS box containing 1)
- NOS3 (nitric oxide synthase 3)
- BAHCC1 (BAH domain and coiled-coil containing 1)
- FTSJ1 (FtsJ RNA 2'-O-methyltransferase 1)

Down-regulated or lower (18):
- AKAP7 (A-kinase anchoring protein 7)
- ALDH6A1 (aldehyde dehydrogenase 6 family member A1)
- AMDHD2 (amidohydrolase domain containing 2)
- ATP8B4 (ATPase phospholipid transporting 8B4 (putative))
- B3GALT1 (beta-1,3-galactosyltransferase 1)
- CALU (calumenin)
- CBR3 (carbonyl reductase 3)
- CNOT4 (CCR4-NOT transcription complex subunit 4)
- EML3 (EMAP like 3)
- GUF1 (GTP binding elongation factor GUF1)
- HFE (homeostatic iron regulator)
- HSPH1 (heat shock protein family H (Hsp110) member 1)
- MELK (maternal embryonic leucine zipper kinase)
- PTK2B (protein tyrosine kinase 2 beta)
- TRMT5 (tRNA methyltransferase 5)
- ZNF821 (zinc finger protein 821)
- ZNF862 (zinc finger protein 862)
- ZNF91 (zinc finger protein 91)
